Organism: Homo sapiens
Source: Harmonizome dataset NIBR DRUG-seq U2OS MoA Box Gene Expression Profiles
Set type: drug perturbation
Association: gene-drug perturbation associations by differential expression of gene following drug perturbation
Measurement: gene expression by RNA-seq

Increased expression (19):
UBE2C, FKBP1A, RRP9, PPDPF, TIMM8B, EIF5AL1, UCK2, GAPDH, LMNA, PTOV1, ROMO1, TAF6, MYL6, RPS18, IRGM, POLR2E, C19orf33, TRIM56, TIMM44

Decreased expression (32):
RPS27A, COX7A2, ATP11B, CHORDC1, RPL9, RPS4X, EBPL, RPS12, CRKL, SUMO4, JAGN1, RPL23, FRY, COX6C, COA4, RPS20, LDHA, RPL10A, RPS23, RPS8, CDK2, UQCRQ, ACTR2, CKS1B, KTN1,
PTPRA, MRPS16, RPS3A, UBE2D1, LSM5, RPS17, CTNND1

Gene set: BB-69-YQ35_0.1uM
Dose=0.1uM, (3-Morpholin-4-yl-1-oxa-2-aza-3-azoniacyclopenta-2,4-dien-5-yl)azanide, Nitric Oxide Donors targeting GUCY1A2, GUCY1A1, GUCY1B1 (Novartis, 65388)
Link: https://pubchem.ncbi.nlm.nih.gov/compound/65388
